# Cyproheptadine-37 mg/kg in CMC-Rat-Heart-5d

Organism: Rattus norvegicus
Source: Enrichr library DrugMatrix
Set type: genes differentially expressed in rat or human cells and tissues after a compound
Resource: https://ntp.niehs.nih.gov/drugmatrix/

Up-regulated or higher (309):
Cltc, Sox18, Pmpca, Pcmtd2, Commd10, Tmem65, Tacr1, Skic8, Cd36, Dennd5a, Dus1l, Slc4a1ap, Adsl, Rpl23, Bzw2, Cycs, Tfam, Ndufa5, Sdcbp, Atp5f1d, Pld2, Cryab, Snrpb, Ltap1, Mrpl18,
Mrps23, Cnn3, Scn4a, Dapk1, Pcbp1, Spcs3, Mfn2, Ndufa10l1, Tceal8, Hmga2, Lamtor2, Cox8b, Bag3, Bola3, Zfp91, Calm3, Fth1, LOC364802, Thap3, Mavs, Timm10, Eif5b-ps1, Zfp189, Rfk, Vwf,
Timm13, Rps19, Mif, Cd48, Mfap5, Gbe1, Nfe2l2, Hsbp1, Rpl10, Cd63, Acaa2, Spink8, Cpt2, Trak1, Ppfibp1, Snrpel1, Gmpr, Hspe1, Rps17, Rnf130, Schip1, Med1, Hbp1, Laptm4b, Mtx2,
Dlc1, Ptcd3, Nnt, Hnrnpk, Anapc5, Timm21, Esd, Casq2, Kgd4, Ankmy2, Aldh6a1, Pacc1, Ndufb11, Ywhah, Plpbp, Dhrs7c, Decr1, Cert1, Washc3, Myh9, Vps4a, Dync1li2, Rcan2, Npepl1, Pole4,
Acsl1, Ptgr2, Fyttd1, Rnasek, Cdc50a, Tspan3, Mier1, P4hb, Alas1, Gask1b, Trappc13, Serbp1, Sdhd, Mtus1, Cidea, Cfl1, Atp5mf, Sgcb, Hprt1, Il2rg, Ube2b, Psma1, Cops4, Phb2, Atp5pb,
Cops2, Rpl6, Pip4p2, Ttn, Uqcrh, Hadhb, Tagln2, Gdi2, Rack1, Nr1d2, Npm1, Plpp7, Arl8b, Tmem212, Rps11, Ccng1, Ddx54, Pitpnb, Egln3, Akr1b1, Uqcrc2, Dstn, Afg3l2, Nme2, Ndufs7,
Bri3, Atp5po, Mrpl43, Rab5if, Zfx, Pdk1, Tgoln2, Ndufb8, Folr1, Cavin1, Nlgn2, Tpt1, Dhdds, Ppm1a, Cox5a, Cpt1b, Fblim1, Kcnj8, Btbd1, Wbp2, Pdp1, Ppp2ca, Bckdhb, Popdc2, Tmod1,
Mtmr6, C1h19orf12, Napg, Adora3, Cav1, Fbxw11, Fat1, Dlat, Ipo7, Plekha1, Vdac2, Sult1c2a, Sparcl1, Snw1, Mrps30, Slc25a4, Rps15, Cops9, Nfib, Id3, Pnrc2, Gypc, Arf4, Smim3, Fundc1,
Cox7b, Mxd4, Rnf10, Pde4dip, Hikeshi, Ptpn11, Fkbp1a, Psma4, Acot13, Asxl1, Xpo1, Acat1, Rpl10a, Rbbp7, Arhgef28, Hspa5, Tnni3, Gpr21, Rab21, Chchd3, Inhbe, Vps51, Tmed2, Rpl32, Dnajc8,
Tspan12, Apoo, Atp6v1f, Slc2a4, Tpm4, Ciao2b, Rab28, Akt1, Slc25a3, Cyb5b, Vps25, Nedd4, Macrod1, Dnaja2, Usp14, Scp2, Tubb4b, Rangrf, Herpud1, Anxa1, Mybpc3, Ndfip1, Pacsin2, Srgn, Dnajb9,
Scn7a, Lamb2, Ccnt2, Mdh2, Canx, Strn4, Fmc1, Cmbl, Rps20, Tuba1b, Gclm, Atp5f1c, Lcp1, Nek9, Tnni3k, Sod2, Lhcgr, Vegfa, Rtl8a, Smim7, Cd74, Glod5, Ppp1cb, Ldhal1, Fhl1,
Tnfsf12, Selenof, Tsc22d4, Cxxc5, Vdac3, Myo1b, Rpsa, Suclg1, Srsf11, Tfrc, Me3, Eif5, Ltbp4, Pgm1, Pitrm1, Mrps14, Atp5mc1, Gspt1, Fgf9, Egln1, Ap3m1, Cdk11bl1, Hnrnpm, Rbis, Hrg,
Prdx1, Snx3, Pcca, Trappc2, Sypl1, Wls, Rexo4, Bcap31, Nisch

Down-regulated or lower (291):
Abra, Acadl, Acads, Acadvl, Acta1, Adam15, Adamts1, Adamtsl4, Agrn, Ahdc1, Akr1a1, Alas2, Alpk3, Amfr, Ap2m1, Apoe, Araf, Arhgap21, Arid2, Atf3, Atp1b1, Atp5f1a, Atp5mc3, Babam2, Bach1,
Baiap2, Bckdk, Bgn, Bmal1, Bpgm, Bsg, Btg2, C13h1orf115, C1qbp, Ca14, Casq1, Cavin3, Cbx6, Ccdc80, Ccn2, Ccnd2, Cdc42, Cdc5l, Cdkn1a, Chchd4, Churc1, Ciapin1, Cipc, Cisd1, Cisd3,
Ckm, Clpx, Clu, Coa5, Col5a3, Coq10a, Coq7, Cox10, Cox14, Cox17, Cox19, Cox7a2l, Crat, Cs, Csde1, Csrp3, Ctbp1, Ctsf, Cul3, Dcn, Ddi2, Ddx24, Depp1, Dhrs11, Dmac1,
Dot1l, Dsp, Echs1, Eif2s1, Eln, Ephx2, Etfb, Fabp4, Fam111a, Fbxo9, Fhl2, Fos, G0s2, Gabarap, Glul, Gnb1, Gpc1, Gpx3, Grn, Guk1, H1f0, Hand1, Hbs1l, Hcfc1r1, Hddc3,
Hhatl, Hibadh, Hopx, Hspa8, Hspb6, Hspb7, Htra3, Ibsp, Igfbp5, Igfbp6, Immt, Irf7, Irf9, Isg20l1, Itga7, Itgb1bp2, Ivd, Jun, Kank1, Kansl2, Kcnk3, Kcnt1, Khk, Kmt2b, Lamp1,
Lamtor1, Lamtor4, Ldb3, Ldha, Ldhb, Lgals3bp, Lmcd1, Lmod2, LOC100125365, LOC100910973, LOC312678, LOC685548, LOC690109, Lrp1, Lrrfip2, Lzts2, Mat2b, Mbd3, Mdh1, Med25, Mgat3, Mgp, Mims1, Mpp1, Mrpl17,
Mrpl28, Mrpl32, Mrpl45, Mrpl9, Mrps16, Mrps24, Mrps33, Mrps35, Msrb1, Myl3, Mylk3, Mypn, Nap1l4, Napa, Naxe, Ndufaf8, Ndufs2, Ndufs6, Nipsnap1, Nr0b2, Ntmt1, Nudt4, Obscn, Pabir1, Palm2akap2,
Pdk4, Pdlim3, Penk, Pgam1, Pgap6, Pgk1, Pgm2, Phldb1, Phospho1, Phpt1, Pkdcc, Pkig, Pklr, Pkp2, Plekhf1, Pln, Plpp3, Pmvk, Pnpla2, Pnrc1, Polr3a, Ppp1r14c, Ppp1r3c, Ppp1r9b, Ppp3ca,
Prcc, Prdx2, Prph, Psmb10, Psmb3, Psmb7, Psmc2, Psmd13, Psmd2, Psmd4, Psme1, Psme4, Psmg1, Ptgis, Pth2r, Pts, Puf60, Pxmp4, Pyroxd2, Rab11b, Ramp2, Rasl10b, Rbpms, Rgs5, Rheb,
Rhot1, Rnf114, Rpl29, Rpl35a, Rpp30, Rps3a, Rrad, Rraga, RT1-Da, Rtn2, Samm50, Sdhb, Sert1, Slc12a7, Slc4a3, Sln, Slpi, Smad5, Smtn, Sorbs1, Sorbs2, Sparc, Sptbn1, Srsf5, St3gal6,
Stx17, Sumo3, Swi5, Taldo1, Tcp11l2, Thrap3, Tle5, Tmem126a, Tmem147, Tmem14c, Tmem256, Tmem38a, Tnfrsf12a, Tns1, Tpd52l1, Tpm1, Tpm2, Tppp3, Tprg1l, Tsc22d1, Ttc1, Txn1, Txnip, Ube2f, Ube2g1,
Ube2z, Urod, Usp5, Usp7, Vegfb, Vim, Wipf1, Xirp1, Xpo7, Ybx1, Ypel3, Ywhag, Zeb1, Zfp180, Zfp219, Zfp36l1
